Mitochondrial nervous modeled affecting zebrafish, PMC6567007 (Table2)
Homo sapiens, Enrichr library Table Mining of CRISPR Studies

Study: PMC6567007
Set type: hits from tables of published CRISPR screens

Genes (20):
- COA6 (cytochrome c oxidase assembly factor 6)
- ETFA (electron transfer flavoprotein subunit alpha)
- ETFDH (electron transfer flavoprotein dehydrogenase)
- KIF5A (kinesin family member 5A)
- LRRK2 (leucine rich repeat kinase 2)
- MFN2 (mitofusin 2)
- NDUFAF7 (NADH:ubiquinone oxidoreductase complex assembly factor 7)
- OPA1 (OPA1 mitochondrial dynamin like GTPase)
- OPA3 (outer mitochondrial membrane lipid metabolism regulator OPA3)
- PARK7 (Parkinsonism associated deglycase)
- PARL (presenilin associated rhomboid like)
- PINK1 (PTEN induced kinase 1)
- PRKN (parkin RBR E3 ubiquitin protein ligase)
- RARS2 (arginyl-tRNA synthetase 2, mitochondrial)
- SCN1A (sodium voltage-gated channel alpha subunit 1)
- SLC25A1 (solute carrier family 25 member 1)
- SLC25A46 (solute carrier family 25 member 46)
- SNCA (synuclein alpha)
- SURF1 (SURF1 cytochrome c oxidase assembly factor)
- TSEN54 (tRNA splicing endonuclease subunit 54)
